CPC003 HCC515 24H-am580-10.0
Homo sapiens, Enrichr library LINCS L1000 Chem Pert

Set type: genes differentially expressed after treatment with a drug or compound
Resource: https://clue.io/

Up-regulated or higher (66):
- IFNAR1 (interferon alpha and beta receptor subunit 1)
- EHBP1 (EH domain binding protein 1)
- LAMA2 (laminin subunit alpha 2)
- RTN3 (reticulon 3)
- ZXDC (ZXD family zinc finger C)
- TM2D3 (TM2 domain containing 3)
- COPS7B (COP9 signalosome subunit 7B)
- PTH (parathyroid hormone)
- XK (X-linked Kx blood group antigen, Kell and VPS13A binding protein)
- UCP3 (uncoupling protein 3)
- SFRP1 (secreted frizzled related protein 1)
- YME1L1 (YME1 like 1 ATPase)
- RACGAP1 (Rac GTPase activating protein 1)
- ANXA2P1 (annexin A2 pseudogene 1)
- TJAP1 (tight junction associated protein 1)
- IGHM (immunoglobulin heavy constant mu)
- NFKBIE (NFKB inhibitor epsilon)
- PDK3 (pyruvate dehydrogenase kinase 3)
- JAG2 (jagged canonical Notch ligand 2)
- NR4A2 (nuclear receptor subfamily 4 group A member 2)
- LIMK2 (LIM domain kinase 2)
- PID1 (phosphotyrosine interaction domain containing 1)
- NPEPL1 (aminopeptidase like 1)
- TIMP3 (TIMP metallopeptidase inhibitor 3)
- TAF4 (TATA-box binding protein associated factor 4)
- TMCO1 (transmembrane and coiled-coil domains 1)
- RELB (RELB proto-oncogene, NF-kB subunit)
- ARHGDIA (Rho GDP dissociation inhibitor alpha)
- CCND2 (cyclin D2)
- IDUA (alpha-L-iduronidase)
- CRTAP (cartilage associated protein)
- NASP (nuclear autoantigenic sperm protein)
- TAPBPL (TAP binding protein like)
- TAF1A (TATA-box binding protein associated factor, RNA polymerase I subunit A)
- KAT8 (lysine acetyltransferase 8)
- TCF12 (transcription factor 12)
- INO80B (INO80 complex subunit B)
- CYLD (CYLD lysine 63 deubiquitinase)
- PNLIPRP1 (pancreatic lipase related protein 1)
- KATNA1 (katanin catalytic subunit A1)
- LAMB4 (laminin subunit beta 4)
- MYO1F (myosin IF)
- KAZN (kazrin, periplakin interacting protein)
- IPO7 (importin 7)
- KDM4A (lysine demethylase 4A)
- DHX38 (DEAH-box helicase 38)
- RREB1 (ras responsive element binding protein 1)
- RAD50 (RAD50 double strand break repair protein)
- TRAM2 (translocation associated membrane protein 2)
- ABHD6 (abhydrolase domain containing 6, acylglycerol lipase)
- PKLR (pyruvate kinase L/R)
- OSBPL7 (oxysterol binding protein like 7)
- CAST (calpastatin)
- KDELR2 (KDEL endoplasmic reticulum protein retention receptor 2)
- HNRNPH2 (heterogeneous nuclear ribonucleoprotein H2)
- SOX11 (SRY-box transcription factor 11)
- PPP1R14B (protein phosphatase 1 regulatory inhibitor subunit 14B)
- UBR7 (ubiquitin protein ligase E3 component n-recognin 7)
- WASHC3 (WASH complex subunit 3)
- MSX1 (msh homeobox 1)
- SEC23A (SEC23 homolog A, COPII component)
- XPNPEP1 (X-prolyl aminopeptidase 1)
- DNMT1 (DNA methyltransferase 1)
- RPA1 (replication protein A1)
- EPOR (erythropoietin receptor)
- REEP4 (receptor accessory protein 4)

Down-regulated or lower (42):
ACTG1, ACTN4, AP1M2, APOA1, ARHGAP26, ASAP3, ASMT, ATG3, BABAM2, BCL2, BRD4, BTC, C6orf62, CACNB1, CALD1, CASP10, CEP135, CIB2, COL10A1, COL11A1, DHRS2, DLEC1, EIF1AX, ESS2, FAM120A,
FBXO38, GREM1, HCG4, NR0B1, NR0B2, NR2F6, NTRK2, OPLAH, PMPCA, PNLIPRP2, PSEN1, RARB, RETREG2, RNH1, SLC1A4, TFDP1, WDR26
